Organism: Homo sapiens
Source: Enrichr library LINCS L1000 Chem Pert
Set type: genes differentially expressed after treatment with a drug or compound
Resource: https://clue.io/

Up-regulated or higher (122):
CAPN10, FCER1G, EIF1AX, HUS1, PTPRC, ADAMTS7, ARID4B, EXT2, DSTNP2, ATP5PO, ERO1B, PPP1CA, DTX2, IL6ST, HERC5, ADM, ITGB1BP1, DTNA, ADIPOR2, PLEKHH3, FSHB, PYCR3, CD52, FCAR, CNTN2,
NR3C1, EPHA3, TALDO1, SASH3, DECR2, RELB, DUSP22, PPFIBP2, EXD3, PRDM5, TANC2, GTF3C1, NRG1, ADAP1, ZNF329, COMMD4, ALDH4A1, AAMDC, GREM2, ALG12, EI24, INPP5D, MTCL1, BABAM1, PRPF40A,
DYNLT3, YME1L1, PCLAF, BTD, CHAC1, MYCBP2, FAM13B, CFAP68, PRG4, FERMT2, DCAF6, ZZEF1, FBXL5, TCP11L1, ANKMY1, NSUN5, APOE, AGK, ARHGEF17, ZRSR2, IFT122, ABI2, ZNF84, GRIN1, OSBPL2,
ZNRF4, IFNW1, ZP2, CBLL1, FOXN3, GPER1, CASP6, POLR1HASP, COL13A1, RGS5, EXOSC4, CLIP1, TRAPPC3, IGF1R, SMC1A, ATF2, NR4A3, DAPK1, EDEM1, ALDH1L1, CRAT, CYP4A11, SIGLEC8, PPIA, HAVCR1,
MLEC, KLHL20, JAG2, DNM1L, CRTC1, ABCC5, ABR, COL4A6, PDGFRL, ZNF839, GCLC, LAMA2, JPT2, CDC45, EAPP, BTF3P11, CACNB2, MAT2A, RTN3, ABI3BP, RTL8C, TRAP1

Down-regulated or lower (187):
AADAC, AAK1, ABCD1, ACOT13, ACTB, ACTR5, ADCK2, ADCY1, ADCY2, ADH5, ADISSP, ADSS2, AHNAK, AJAP1, ALAD, ALDOB, ALOX12, ALOX12B, AMH, ANKRA2, ANKRD12, ANKRD36BP2, ANKRD55, ANO10, ANXA3,
APAF1, APC2, APPBP2, ARFIP1, ARHGAP26, ARHGDIB, ARHGEF2, ARIH2, ARL1, ARMC8, ARSB, ASB1, ASNS, ATF7IP, ATP5MJ, ATP8B4, B3GAT3, B4GALT7, BABAM2, BCL3, BCL6, BGN, BNC2, BOP1, BTC,
BTD, BTN3A1, C14orf93, C6orf47, CADM4, CALR, CASK, CASKIN2, CCL18, CD320, CD47, CD69, CD81, CD84, CD86, CDC123, CDC14A, CDH18, CDKL5, CENPA, CES3, CETP, CFLAR, CHST3, CLEC16A,
CNIH1, COA1, COL4A6, COL5A1, CRB1, CYP19A1, DAXX, DBN1, DDOST, DDX5, DEGS1, DFFB, DKC1, DLX4, DNAH17, DNAI2, DNAJC1, DSCC1, DUSP3, DYNLL1, EED, ELF5, ELMO1, EP300, ESRRA,
ESS2, EVA1B, EXT2, FAM215A, FBXW4P1, FCAR, FERMT2, FGF18, FIRRM, FKBP14, FKBP15, FLJ11292, FOLH1, FRAT2, FUBP1, GABRG2, GAPDH, GATA3, GFI1B, GHR, GK, GMIP, GNB3, GNPDA1, GPLD1,
GPR25, GPX7, GRAMD1C, GRID2, GRK3, GRN, GTF2A1, GTPBP4, GUCY1A2, H2AC8, HADHB, HFE, HLA-B, HROB, INPP1, ITGB5, KHDC4, KIFBP, LAGE3, LAMA3, LMF2, LSR, MAPK13, MELK, NENF,
NIBAN1, NOP14-AS1, NOSIP, NQO1, NTRK2, OLFML2B, OXCT1, PIP4K2B, PLEKHJ1, PPID, PRUNE1, PSME2, PTK2, PTPRC, RASA1, RETREG2, RFX5, RNMT, RPN1, RTL10, SACK1E, SLC35F6, SMC4, SNCA, STAT5B,
STX1A, TAF4, TFDP1, TGFBR2, TIMM17B, TMEM259, TOR1A, TRAM2, TXNL4B, WASF3, YJU2, ZC2HC1C

Set: CPC006 A375 24H-pi 103 hydrochloride-11.1
